# TLCD3B

Organism: Homo sapiens
Source: CM4AI KOLF21J CRISPRi Gene Perturbation Atlas, Harmonizome

Up-regulated genes (257):
RASAL3, DNAI3, PHOSPHO1, BORCS8, LCN9, CWC22, IMPG2, LCN15, SNAPC2, ASB17, FGF6, TRIM31, CLCNKB, SP6, CLIP4, STRA8, POF1B, FAM228A, FOXN4, MLXIPL, USP15, NAPEPLD, THPO, TFEC, GOLGA8N,
LMOD3, ESAM, NR1H4, CA9, EDN2, PCDHAC1, ANTXR2, MPL, SLC16A10, B4GALT6, TREX2, GFY, PSPN, TMIGD2, CFAP61, CXCL8, MS4A18, SNTN, CCP110, METTL2B, ZNF680, SLC12A5, TMEM39B, ST8SIA3, FAM20A,
PAG1, CSTF2T, MUC22, NIPAL4, FETUB, RGPD3, SETD4, P2RX3, PTGER4, TGM3, NEK4, ITGA11, ISL1, MEIS1, OR13A1, HTR1B, APOC2, IFIT1B, EIF3G, ANKRD62, IL17REL, NDUFB9, TMPRSS15, PHF14, USH1G,
PRB4, ELMO3, HPD, ZP2, LYSET, DNAJB1, RGS18, RNFT1, ZNF561, C22orf39, CNR1, CAPN9, CNOT9, ZG16, ANGPTL5, JPH1, PCDHGB3, CGB2, RGPD4, FAM221B, AQP8, A1CF, LKAAEAR1, ICAM2, PLEKHH1,
PCDHGA11, ALLC, OC90, IL21R, GRIN3B, CELF3, NLRP7, SMLR1, SLC4A1, TPBGL, BTNL9, FCRLB, SERPINC1, SLC13A5, OIT3, VCAN, GYS2, WNK2, CACNA1A, UBQLNL, TRPM8, OR3A3, MAN1A2, SAMD11, ZNF57,
C13orf42, FAAH, SMIM17, BOLA2, GSDMD, HYAL3, LCN12, ENTPD1, CMPK2, IRGQ, MAML3, CCDC117, RGPD2, DUXB, DLL4, RBP3, AOX1, GCM1, HGD, FANCI, ALX4, GPR137, BCR, TMEM229A, PGAP4,
DEPP1, THSD1, TMEM140, GPR55, ADGRG1, LINGO4, SLC7A9, KCNK4, CELF6, CPO, FCGR2B, TUFT1, NARS1, CDC6, HSPB2, GOLGA6L4, ZNF705B, MIOX, SYTL5, EVI2A, TMEM151A, TMEM176B, GUCY2F, TMEM202, CTRB1,
RUFY4, ABCA6, SH3RF3, SYNE3, NYX, LRRC32, GLOD5, IARS1, IL32, CCR9, CRB1, POFUT2, PTPN9, KLK6, UPK3BL2, ANKRD36B, SLC38A8, SMIM45, FAM187B, GLB1L, RPL3L, CLDN14, RBFOX2, FBXW7, VPS26C,
CARD6, COG5, VPS72, SMAD3, KCNJ15, TIAM2, ZAN, DNAAF1, DRD3, PLCB4, PTPN14, DCDC2B, ADAMTSL5, MAP3K7CL, BTNL3, ADAM7, CIAO3, TMEM204, LOC122539214, HDC, IGIP, DNAJC11, LMX1A, MRPS25, ECM1,
NLRP6, CLEC1A, POLR1G, RERE, KCNMB3, PRSS54, PGM5, MMP12, EZHIP, LAMB3, PSKH1, FAM153A, ASB4, BRD4, SLC2A3, KCND1, ALPG, MOV10L1, STX18, MUC19, FGF23, CCDC83, MOB3C, CCNK, RNF17,
HTR3C, OSTN, CYP3A4, MSX2, CD34, CCER2, TRAPPC2B
